Organism: Mus musculus (genes given as human orthologs)
Source: ChEA3 benchmark signatures
Content: genes that go down after a single transcription factor is knocked out, knocked down or overexpressed (GEO study)

Genes (276):
ABCG1, ADAR, AGMO, ARAP2, ARHGAP24, ARHGEF12, ARHGEF3, ARSB, AS3MT, ASAH2, ASB13, ATF3, ATP10A, ATP2A3, AXL, B3GALNT1, BATF2, BMPR1A, BST2, BTG2, C3, CARD11, CASP4, CBLB, CCL3,
CCL4, CCL5, CCL7, CCL8, CCND2, CCNYL1, CCR5, CCRL2, CD28, CD300E, CD300LF, CD34, CD40, CD55, CD5L, CD69, CD83, CDKN1A, CGAS, CH25H, CLEC2D, CMAHP, CMPK2, CMTR1, CNP,
CNRIP1, CORO2A, CP, CPEB1, CPQ, CRIM1, CSF1, CSF3R, CTNND2, CTSE, CXCL10, CXCL9, CYP27A1, CYP2R1, CYSLTR2, DAXX, DCBLD2, DCK, DDX24, DDX60, DHX58, DTX3L, EIF2AK2, ENG, ENPP1,
ENPP4, EPHX1, EPSTI1, ETNK1, EYA1, FABP3, FAT3, FGL2, FNDC3A, FRMD4A, GAS6, GASK1B, GBP2, GBP3, GBP4, GBP5, GBP7, GCA, GDF15, GDF3, GEM, GNG11, GPX3, GVINP1, HDAC9,
HELZ2, HERC6, HEXB, HGF, HPGD, HPSE, IFI27, IFI35, IFI44, IFIH1, IFIT1, IFIT2, IFIT3, IL15, IRF1, IRF7, IRF9, IRGM, ISG15, ISG20, JUP, LGALS3BP, LGALS9, LIFR, LRP12,
LSP1, LY6E, LYL1, MAK, MAP4K1, MCOLN3, MERTK, MITD1, MLKL, MNDA, MORN4, MOV10, MTHFR, MX1, MX2, NAGLU, NANOS1, NBEA, NDRG2, NECTIN4, NEO1, NES, NFXL1, NLRC5, NMI,
NOX1, NRP1, NT5C3A, OAS2, OAS3, OASL, OGFR, P2RY14, PADI4, PARP11, PARP12, PARP14, PARVG, PCP4L1, PCYT1B, PDE7B, PDGFC, PHLDA3, PHYH, PLAAT3, PLBD1, PLEC, PLK2, PLSCR1, PLSCR4,
PLTP, PLXNC1, PML, PNP, PNPLA7, POLE, PRR5L, PSMB10, PSMB8, PSMB9, PSME1, PYHIN1, QPCT, RAB19, RASGRP3, REPS2, RGS1, RGS18, RGS2, RHOD, RHOH, RIGI, RNASE6, RNF114, RNF144B,
RNF157, RNF213, RNF31, RSAD2, RTP4, SAMD9L, SAMHD1, SCARF1, SCIMP, SDC2, SDC3, SETDB2, SGCE, SIGLEC1, SLAMF7, SLAMF9, SLC15A3, SLC28A2, SLC40A1, SLC43A3, SLC9A7, SLC9B2, SNCAIP, SORBS3, SORL1,
SP100, SP110, SP140, SPN, SPRY3, STAT1, STAT2, STAT4, STMN1, TAGAP, TAL2, TAP1, TAP2, TAPBP, TCEAL1, TCF19, TCN2, TDRD7, TENT4A, TENT5A, TENT5C, TGFB3, TGM2, THEMIS2, TLR3,
TLR9, TMCC3, TMEM171, TMEM221, TMEM229B, TMEM67, TMEM86A, TNFSF10, TNFSF8, TOR1AIP2, TOR3A, TPST1, TRAFD1, TREML2, TREX1, TRIM14, TRIM21, TRIM25, UBA7, UBE2L6, USP18, XAF1, ZBP1, ZMAT1, ZNFX1,
ZUP1

Experiment: STAT1 KO MOUSE GSE48970 CREEDSID GENE 1519 DOWN
